Bentamapimod_NCI-H2030
Homo sapiens, Harmonizome dataset Tahoe Therapeutics Tahoe 100M Perturbation Atlas

Bentamapimod perturbation in NCI-H2030 cell line (Tahoe Therapeutics)

Set type: drug perturbation
Association: gene-drug perturbation associations by differential expression of gene following drug perturbation
Measurement: gene expression by RNA-seq

Increased expression (100):
- PLOD2 (procollagen-lysine,2-oxoglutarate 5-dioxygenase 2)
- ARIH1 (ariadne RBR E3 ubiquitin protein ligase 1)
- FNDC3B (fibronectin type III domain containing 3B)
- SAMD4A (sterile alpha motif domain containing 4A)
- BASP1 (brain abundant membrane attached signal protein 1)
- TRIO (trio Rho guanine nucleotide exchange factor)
- LOC102724023 (glutamine amidotransferase class 1 domain containing 3B)
- HLA-A (major histocompatibility complex, class I, A)
- MYOF (myoferlin)
- IGFBP3 (insulin like growth factor binding protein 3)
- HLA-B (major histocompatibility complex, class I, B)
- EIF1 (eukaryotic translation initiation factor 1)
- ERO1A (endoplasmic reticulum oxidoreductase 1 alpha)
- COXFA4L3 (cytochrome c oxidase associated subunit FA4L3)
- HIVEP2 (HIVEP zinc finger 2)
- GBE1 (1,4-alpha-glucan branching enzyme 1)
- IL6 (interleukin 6)
- GOLGA4 (golgin A4)
- EGFR (epidermal growth factor receptor)
- PM20D1 (peptidase M20 domain containing 1)
- TNFAIP3 (TNF alpha induced protein 3)
- COPA (coat protein complex I subunit alpha)
- KYNU (kynureninase)
- LDHA (lactate dehydrogenase A)
- TIPARP (TCDD inducible poly(ADP-ribose) polymerase)
- HSP90AA1 (heat shock protein 90 alpha family class A member 1)
- BIRC6 (baculoviral IAP repeat containing 6)
- P4HB (prolyl 4-hydroxylase subunit beta)
- B2M (beta-2-microglobulin)
- ALCAM (activated leukocyte cell adhesion molecule)
- FOSB (FosB proto-oncogene, AP-1 transcription factor subunit)
- DYM (dymeclin)
- SYNE2 (spectrin repeat containing nuclear envelope protein 2)
- EPG5 (ectopic P-granules 5 autophagy tethering factor)
- ANGPTL4 (angiopoietin like 4)
- ARHGAP26 (Rho GTPase activating protein 26)
- CCL5 (C-C motif chemokine ligand 5)
- ZC3HAV1 (zinc finger CCCH-type containing, antiviral 1)
- ANO6 (anoctamin 6)
- CRIM1 (cysteine rich transmembrane BMP regulator 1)
- FAM107B (family with sequence similarity 107 member B)
- NEDD4L (NEDD4 like E3 ubiquitin protein ligase)
- VPS13B (vacuolar protein sorting 13 homolog B)
- NR3C1 (nuclear receptor subfamily 3 group C member 1)
- ASTN2 (astrotactin 2)
- SH3KBP1 (SH3 domain containing kinase binding protein 1)
- MTHFD1L (methylenetetrahydrofolate dehydrogenase (NADP+ dependent) 1 like)
- KTN1 (kinectin 1)
- MYO1E (myosin IE)
- HSP90AB1 (heat shock protein 90 alpha family class B member 1)
- INO80 (INO80 complex ATPase subunit)
- GPRC5A (G protein-coupled receptor class C group 5 member A)
- FOSL1 (FOS like 1, AP-1 transcription factor subunit)
- PMEPA1 (prostate transmembrane protein, androgen induced 1)
- PPP6R3 (protein phosphatase 6 regulatory subunit 3)
- SMOC1 (SPARC related modular calcium binding 1)
- ERBIN (erbb2 interacting protein)
- NR4A3 (nuclear receptor subfamily 4 group A member 3)
- ELL2 (elongation factor for RNA polymerase II 2)
- EIF2S2 (eukaryotic translation initiation factor 2 subunit beta)
- RAB2A (RAB2A, member RAS oncogene family)
- CHD1 (chromodomain helicase DNA binding protein 1)
- USP36 (ubiquitin specific peptidase 36)
- ASCC3 (activating signal cointegrator 1 complex subunit 3)
- MYADM (myeloid associated differentiation marker)
- SEC23A (SEC23 homolog A, COPII component)
- ARRDC3 (arrestin domain containing 3)
- WAC (WW domain containing adaptor with coiled-coil)
- CDC73 (cell division cycle 73)
- NFKBIA (NFKB inhibitor alpha)
- FTO (FTO alpha-ketoglutarate dependent dioxygenase)
- SRP54 (signal recognition particle 54)
- SCFD1 (sec1 family domain containing 1)
- ATF4 (activating transcription factor 4)
- FOXO3 (forkhead box O3)
- STC2 (stanniocalcin 2)
- SEC24A (SEC24 homolog A, COPII component)
- VRK2 (VRK serine/threonine kinase 2)
- SBF2 (SET binding factor 2)
- MAP3K5 (mitogen-activated protein kinase kinase kinase 5)
- SERPINE2 (serpin family E member 2)
- CTBP2 (C-terminal binding protein 2)
- HERC4 (HECT and RLD domain containing E3 ubiquitin protein ligase 4)
- KIF13A (kinesin family member 13A)
- GOLGB1 (golgin B1)
- PSEN1 (presenilin 1)
- WWC2 (WW and C2 domain containing 2)
- ZCCHC7 (zinc finger CCHC-type containing 7)
- SVIL (supervillin)
- SEC31A (SEC31 homolog A, COPII component)
- SMAD4 (SMAD family member 4)
- IFIT2 (interferon induced protein with tetratricopeptide repeats 2)
- LGALS1 (galectin 1)
- MGAT5 (alpha-1,6-mannosylglycoprotein 6-beta-N-acetylglucosaminyltransferase)
- IWS1 (interacts with SUPT6H, CTD assembly factor 1)
- HM13 (histocompatibility minor 13)
- MMAB (metabolism of cobalamin associated B)
- MED13 (mediator complex subunit 13)
- PCNX4 (pecanex 4)
- KIAA0319 (KIAA0319)

Decreased expression (100):
GAPDH, TMSB10, MT2A, TM4SF1, TXNRD1, GRAMD1B, VIM, PTMA, PDE4D, FTL, TFPI2, THSD4, ACTG1, HNRNPA2B1, PABPC1, ITGB1, HSP90B1, TPT1, DYNC1H1, MCL1, IGF2, TOP2A, PKM, RPS21, SLC38A2,
RAD21, EGR1, HSPA5, RPS29, CALM2, SPRED2, LANCL1, RPLP1, SEMA3C, TPM4, USP3, ASPH, RTN4, ANXA2, DOCK4, MAML3, AP2B1, SLC38A1, RPS23, RPL35A, RPS27A, RRM2, PITPNC1, EIF4A1, AKAP12,
RPL8, BICC1, MKI67, YBX1, RPL19, RBM39, HNRNPU, AREG, PFDN2, SIPA1L1, RPL7, HNRNPH1, RERE, CYRIB, NQO1, KHDC4, HMGB1, NUCKS1, TMEM123, RPL11, NNMT, MKLN1, ZNF292, MYL12B, RPL13A,
KLF6, CENPF, SPTBN1, RPS25, MAP1LC3B, HMGA1, CSGALNACT1, CAVIN1, PDE8A, RPS15, SEMA3A, CANX, EIF4A2, ZNF207, EFNA5, RPL4, TRMT112, RPS16, KDM3A, IQGAP1, MACF1, DDX5, FBXO11, CCT5, FUS
